# CPC010 PC3 6H-stock1n-27488-10.0

Organism: Homo sapiens
Source: Enrichr library LINCS L1000 Chem Pert
Set type: genes differentially expressed after treatment with a drug or compound
Resource: https://clue.io/

Up-regulated or higher (88):
ADH5 AKR1B1 AMZ2 APOE AQP1 ARHGAP33 ARHGAP35 ARHGEF15 ARID1A ARIH1 ATG9A ATP1A1 ATP6V1E1 C1QA C1QB C5 CAPG CAPZA2 CARMIL1 CCHCR1 CCL25 CCR9 CD74 CEP97 CLDN7
CNTN1 CTRB2 CYP51A1 DBH DCAF11 DICER1 DMWD DTL EDA EMC7 EN1 ENDOU EPOR EPS8L1 ESR1 FN1 FOXC2 GPR22 HEBP1 HEMK1 HLF HLTF HNF4G HSP90B1 HSPH1
IGHM INTS9 JPT2 KIF5C MELK NABP1 NCR1 NOS3 NOTCH1 NPEPL1 NR0B1 NREP NUDT21 PHKB PKLR PLXDC1 PLXNA1 POLD4 POLR2I PTK2B PTMA RASGRP2 RFPL2 RFX1 RGS5
RPA1 RPA2 RREB1 SLC14A2 SMC1A SPATA6 STUM TAF4 TBXA2R UTP25 VAV3 WNT7A ZNF586

Down-regulated or lower (30):
BMP3 ATP9A TMCO1 ANK2 STAT5B MAPKAPK2 KIFBP P2RY14 LSR DENR CTSE EHMT1 HCN2 ACAD8 KIAA0319L BTN3A1 NPRL2 C2CD2 CD84 RBCK1 SNTB2 NRF1 HROB PSME2 ASB1
OXCT1 CCL5 CLEC7A EIF5A HAUS7
